Organism: Homo sapiens
Source: Enrichr library LINCS L1000 Chem Pert
Set type: genes differentially expressed after treatment with a drug or compound
Resource: https://clue.io/

Up-regulated or higher (94):
PATJ MAP2K2 HINT1 DTNA ALDH4A1 POU3F1 H2AC11 LAP3 COCH CACNG5 ZBTB3 COL2A1 CLCNKB NPY NCR1 NCR3 BTF3P11 HOMER2 GPR22 GCAT TCP10L CNMD IGLV6-57 MTMR7 ARHGAP33
KIF18B PTMA HAX1 ST8SIA3 LSM14A ITIH4 C6orf62 TANC2 ECPAS EN1 RGS10 HNF4G POLR2I PIP4K2A KHSRP AK2 DDX31 CYLD ARHGAP22 JUN PPCDC MDN1 ESR1 HNRNPA3 ITGB6
CD44 IL16 PRPSAP2 POU3F2 INHBE KERA UTP14A MARS1 DCAF11 PTPRF UCP3 KDM4A INTS9 GPR107 DGKD PPP1R17 KCNN4 SLC30A10 CCR9 HBB CDV3 ARHGAP35 ABCD3 MEIS3P1 ARID1A
CACNG4 CEP164 SMYD3 IQCH TALDO1 PPP3CA ITCH CD33 NPTN KIAA0319L GTF2E2 AKAP8L HAVCR1 ARHGAP19 NOX4 HEMK1 ZNF148 PLXDC1 PPP2R5D

Down-regulated or lower (75):
AAGAB, AKR1C3, ALDH6A1, AP2B1, APC2, APOBEC3A, ARFGAP1, ARMC6, ARMH3, ASB4, AURKA, BCAT1, C14orf93, C2, CA5BP1, CALM3, CAPN3, CASP10, CASP2, CCHCR1, CCL18, CD84, CDKN2A, CEP97, CHD3,
CIB2, CLEC10A, CNOT1, CNPPD1, COPB2, CTTN, CYP1A1, CYP1A2, DHRS2, DLK2, DPF2, DRD1, DYRK2, ELAVL4, EPRS1, FIS1, GADD45B, GINS1, GIPR, GREM1, GRIA3, HDAC2, HEXB, HLA-DRA, HS3ST1,
IFNA2, ING1, ITCH, JMJD6, KDSR, LBR, LHCGR, LSR, NOP14-AS1, NOSIP, NUP133, PLCB3, PLS1, PNKP, POLG2, PSMG1, PTK2B, RAB11B, RAP1GAP, SESN1, ST3GAL5, STK10, TMCO1, TOR1A, UBE3C

Set: CPC005 HT29 24H-calyculin a-10.0
